LJP006 HA1E 24H-QL-X-138-10
Homo sapiens, Enrichr library LINCS L1000 Chem Pert

Set type: genes differentially expressed after treatment with a drug or compound
Resource: https://clue.io/

Up-regulated or higher (113):
- A2M (alpha-2-macroglobulin)
- ACACB (acetyl-CoA carboxylase beta)
- ALDH6A1 (aldehyde dehydrogenase 6 family member A1)
- ANGPTL2 (angiopoietin like 2)
- ASPA (aspartoacylase)
- BRCA1 (BRCA1 DNA repair associated)
- BTG3 (BTG anti-proliferation factor 3)
- C5 (complement C5)
- CA11 (carbonic anhydrase 11 (inactive))
- CA2 (carbonic anhydrase 2)
- CASC3 (CASC3 exon junction complex subunit)
- CCDC28A (coiled-coil domain containing 28A)
- CCND2 (cyclin D2)
- CD163 (CD163 molecule)
- CD55 (CD55 molecule (Cromer blood group))
- CDC50B (cell division cycle 50 P4-ATPase accessory subunit B)
- CDKN1A (cyclin dependent kinase inhibitor 1A)
- CDKN2C (cyclin dependent kinase inhibitor 2C)
- CEBPD (CCAAT enhancer binding protein delta)
- CGA (glycoprotein hormones, alpha polypeptide)
- CHGB (chromogranin B)
- CHI3L1 (chitinase 3 like 1)
- CLEC2B (C-type lectin domain family 2 member B)
- CNR1 (cannabinoid receptor 1)
- COG4 (component of oligomeric golgi complex 4)
- COPS2 (COP9 signalosome subunit 2)
- CPS1 (carbamoyl-phosphate synthase 1)
- CXADR (CXADR cell adhesion molecule)
- CXCL2 (C-X-C motif chemokine ligand 2)
- DDB2 (damage specific DNA binding protein 2)
- DDIT3 (DNA damage inducible transcript 3)
- DNAJC12 (DnaJ heat shock protein family (Hsp40) member C12)
- DUSP4 (dual specificity phosphatase 4)
- EGR1 (early growth response 1)
- ETV1 (ETS variant transcription factor 1)
- FAS (Fas cell surface death receptor)
- FCGBP (Fc gamma binding protein)
- FDXR (ferredoxin reductase)
- FEM1B (fem-1 homolog B)
- FUT9 (fucosyltransferase 9)
- GAA (alpha glucosidase)
- GAL (galanin and GMAP prepropeptide)
- GALC (galactosylceramidase)
- GLUL (glutamate-ammonia ligase)
- GPM6B (glycoprotein M6B)
- GPNMB (glycoprotein nmb)
- GPR37 (G protein-coupled receptor 37)
- GUSB (glucuronidase beta)
- H2BC12 (H2B clustered histone 12)
- HBB (hemoglobin subunit beta)
- HERC5 (HECT and RLD domain containing E3 ubiquitin protein ligase 5)
- HIRIP3 (HIRA interacting protein 3)
- HSD17B2 (hydroxysteroid 17-beta dehydrogenase 2)
- HSPBAP1 (HSPB1 associated protein 1)
- IRS2 (insulin receptor substrate 2)
- ITGB4 (integrin subunit beta 4)
- ITM2A (integral membrane protein 2A)
- KLHDC2 (kelch domain containing 2)
- KYNU (kynureninase)
- LETMD1 (LETM1 domain containing 1)
- LMBRD1 (LMBR1 domain containing 1)
- LMO3 (LIM domain only 3)
- LTF (lactotransferrin)
- MAOA (monoamine oxidase A)
- MBNL2 (muscleblind like splicing regulator 2)
- MTUS1 (microtubule associated scaffold protein 1)
- NELL2 (neural EGFL like 2)
- NID1 (nidogen 1)
- NPC1 (NPC intracellular cholesterol transporter 1)
- OARD1 (O-acyl-ADP-ribose deacylase 1)
- OSBPL1A (oxysterol binding protein like 1A)
- PAN2 (poly(A) specific ribonuclease subunit PAN2)
- PARP2 (poly(ADP-ribose) polymerase 2)
- PAX6 (paired box 6)
- PCSK1 (proprotein convertase subtilisin/kexin type 1)
- PEG3 (paternally expressed 3)
- PER3 (period circadian regulator 3)
- PHIP (PHIP subunit of CUL4-Ring ligase complex)
- PIGP (phosphatidylinositol glycan anchor biosynthesis class P)
- POMZP3 (POM121 and ZP3 fusion)
- PPM1D (protein phosphatase, Mg2+/Mn2+ dependent 1D)
- PRPF40A (pre-mRNA processing factor 40A)
- PTPRZ1 (protein tyrosine phosphatase receptor type Z1)
- RAD50 (RAD50 double strand break repair protein)
- RIOK3 (RIO kinase 3)
- RNMT (RNA guanine-7 methyltransferase)
- RPS27L (ribosomal protein S27 like)
- S100A8 (S100 calcium binding protein A8)
- S100A9 (S100 calcium binding protein A9)
- SIRT1 (sirtuin 1)
- SLC6A15 (solute carrier family 6 member 15)
- SNX1 (sorting nexin 1)
- SPG11 (SPG11 vesicle trafficking associated, spatacsin)
- SPINK1 (serine peptidase inhibitor Kazal type 1)
- SPRY1 (sprouty RTK signaling antagonist 1)
- STAG2 (STAG2 cohesin complex component)
- SWAP70 (switching B cell complex subunit SWAP70)
- SYNE2 (spectrin repeat containing nuclear envelope protein 2)
- SYNJ1 (synaptojanin 1)
- TBC1D15 (TBC1 domain family member 15)
- TM4SF4 (transmembrane 4 L six family member 4)
- TMEM158 (transmembrane protein 158)
- TMT1A (thiol methyltransferase 1A)
- TRAPPC6A (trafficking protein particle complex subunit 6A)
- TRMT1L (tRNA methyltransferase 1L)
- VWA5A (von Willebrand factor A domain containing 5A)
- WASHC4 (WASH complex subunit 4)
- WDR19 (WD repeat domain 19)
- XPC (XPC complex subunit, DNA damage recognition and repair factor)
- ZBTB16 (zinc finger and BTB domain containing 16)
- ZNF318 (zinc finger protein 318)
- ZNF573 (zinc finger protein 573)
- ZNF91 (zinc finger protein 91)

Down-regulated or lower (219):
ABCC4, ACLY, ACTR2, ADAM19, ADAMTS1, AKAP12, ALCAM, ALDH1A1, AMIGO2, ANXA6, AOC1, ASNS, ATP1B1, AXL, BAG2, BASP1, BCAT1, BHLHE40, BIN1, BNIP3, C6orf62, CALD1, CALU, CAV2, CCL2,
CCL20, CCN2, CCND1, CD24, CD47, CD59, CDC42, CDH2, CDH6, CEMIP2, CHST15, CNN3, COL1A1, COL5A1, COTL1, CRYAB, CSRP1, CTBP2, CXCL12, DBI, DBN1, DDIT4, DEFB1, DEPTOR, DHCR24,
DHCR7, DLC1, DNAJB1, DOCK10, DPYSL2, DPYSL3, DRAP1, EDN1, EGF, EGLN3, EIF5A, ELK3, EMP3, ENC1, ENO1, EPHB2, FADS1, FAM171A1, FAM30A, FDFT1, FHL1, FKBP11, FN1, FXYD5, G0S2,
GALNT2, GLIPR1, GPRC5A, GPX3, HILPDA, HMGCS1, HOMER2, HOXA10, HOXA5, HSPA1A, HSPA8, HSPB8, IDI1, IER3, IGFBP3, IGFBP4, IGFBP5, IL32, INHBA, INSIG1, ITGA4, ITGB3, JUN, KAZN, KDELR2,
KDELR3, KLF6, KRT19, KRT4, KRT7, LAMC2, LAPTM4B, LBH, LDLR, LEF1, LGR5, LMCD1, LOX, LOXL1, LOXL2, LRRFIP1, LTBP2, MAGED1, MAGEH1, MAL, MAT2A, MCAM, MEIS1, MLLT11, MMP10,
MOK, MSMO1, MYC, MYO10, NEDD9, NFE2L3, NFKBIA, NME4, NOTCH2, NR2F2, NREP, NT5DC2, NXN, OAT, P4HA2, PALLD, PAX8, PDIA4, PEA15, PGK1, PGM1, PHGDH, PLCB3, PLOD1, PLOD2,
PPP1R14B, PPP1R3C, PRDX1, PRSS23, PSAT1, PTBP3, PTGDS, PYCR1, QPRT, RAB11FIP1, RAC2, RGS1, RGS4, RHCG, RHOB, RSU1, S100A11, S100A2, SCD, SCGB1A1, SEC22B, SEMA3C, SERPINE1, SH3BGRL3, SH3BP4,
SLC26A2, SLIT2, SMURF2, SORD, SPCS3, SQLE, STC1, STC2, STMN1, TACSTD2, TAGLN2, TARP, TCF4, TCIM, TFRC, TGFB2, TGFBI, TGM2, THBS1, TM4SF1, TMCC1, TMEM100, TMEM14A, TNC, TNFAIP2,
TNFAIP3, TNS1, TPM1, TPM2, TPM4, TPST2, TRIM16, TUBA4A, TUBB, TXN, UCHL1, UGCG, UXS1, VLDLR, WFDC2, YWHAB, ZBED2, ZBTB18, ZMIZ1
